Gene set: Genes Changed In Dorsal Root Ganglia Of Dox Treated FRDAkd Mice After 4 Wk Rescue GSE98790
Species: Homo sapiens
Database: Enrichr library HDSigDB Human 2021
Study: GSE98790
Set type: gene signatures collected for Huntington's disease research
Resource: https://www.hdinhd.org/

Genes (9):
DKK3, ELN, EMID1, FLT1, GPNMB, HSPA1A, HSPA1B, LY86, SNRNP35
